ABHD10
Homo sapiens, CM4AI KOLF21J CRISPRi Gene Perturbation Atlas, Harmonizome

Up-regulated genes (247):
ACE2, ACRBP, ACSM1, ACTR3C, ADCK5, ADCY10, AHCYL2, ALOXE3, ANXA1, AOAH, ARGFX, ARHGAP15, ASPDH, ATF7IP, ATG9B, ATP10B, BCL2L13, BRD7, BTNL2, BTNL9, C11orf52, C6orf163, CACNG2, CALML6, CAMK2B,
CAPN14, CARD6, CCDC152, CCDC47, CCR5, CD248, CD28, CD79A, CDH10, CDH26, CELA2A, CFAP299, CFAP45, CFB, CH25H, CHL1, CHST12, CIB3, CKAP5, CLASRP, CLCNKB, CLDN9, CLIC3, CLUL1, CNIH1,
CNOT4, COL6A5, COMMD3, COPG2, CRH, CSTA, CTAGE9, CYSRT1, DAND5, DCDC2B, DDX4, DGAT2L6, DISP2, DNAAF1, DNAAF19, DNAH8, DPRX, DYNLRB2, EDAR, EFCAB9, ELFN2, EOLA1, ETV2, EVA1B, FAM133A,
FBXL22, FEN1, FXYD5, GDNF, GDPD4, GHRHR, GMEB2, GON7, GP2, GPR137, GPR26, GPR78, GPX2, GRAMD2A, GREM2, GTSF1, GYPE, GZF1, H2BC3, H3-7, HAPSTR2, HLF, HMX2, HUS1B, IFT70A,
IGFL3, IL15RA, IL33, INCA1, INHBA, ISLR2, KDM5A, KLF2, KLF4, KLHL29, LAMB3, LCN10, LGALS2, LGI1, LMNTD1, LOC124900192, LONRF1, LPA, LRRC55, LRRC71, LSP1, LYPD5, LYRM1, MB, MEIG1,
MINDY4B, MLANA, MLIP, MOV10L1, MPV17L2, MRPL9, MT1M, MTNR1A, MUCL3, MYBPC1, NAGLU, NCS1, NDRG2, NFILZ, NFIX, NIPSNAP3B, NLRP6, NLRP9, NME7, NMUR2, NOAZFP, NPAS4, NPB, NPTN, NRROS,
NRSN1, NWD1, ODAD1, OIT3, OLA1, OOEP, OPRL1, OR4D9, OR51M1, OR6B1, OTOF, PAX9, PCDHA7, PCDHGA3, PCDHGB2, PES1, PIK3C2B, PKHD1L1, PLAAT2, PLET1, PLPP4, POSTN, PPBP, PRM1, PROZ,
PSMD6, PTPN14, PTPN22, PTPRT, PYROXD2, RAB11FIP4, RAB7B, RAP1B, RBM44, REPS1, RERGL, RGS6, RIPK4, RITA1, RNF207, RPL26, RPL3L, RUNX3, SBSN, SCN10A, SEMA4D, SERF2, SETD1A, SFXN3, SGCG,
SHC4, SIAH3, SKIC2, SLC22A9, SLC25A45, SLC38A8, SLC47A2, SLC6A3, SLC6A5, SPAAR, SPEF2, SPINK4, SPNS2, SPRN, SYNGR4, TARM1, TAS2R19, TAS2R31, THPO, TMC8, TMEM191B, TNFSF15, TNIP3, TPPP2, TRAPPC2L,
TRH, TRPM8, TSPAN1, TTBK1, TULP2, UCN, UFC1, UNC45B, UPP2, URGCP, USP26, VCX3A, VN1R1, VSIR, WDR87, WNT9B, WWC2, XK, XYLT2, ZGLP1, ZNF324B, ZPBP
